Gene set: F5
Species: Homo sapiens
Database: Harmonizome dataset LINCS L1000 CMAP CRISPR Knockout Consensus Signatures
Description: coagulation factor V (proaccelerin, labile factor). This gene encodes an essential cofactor of the blood coagulation cascade. This factor circulates in plasma, and is converted to the active form by the release of the activation peptide by thrombin during coagulation. This generates a heavy chain and a light chain which are held together by calcium ions. The activated protein is a cofactor that participates with activated coagulation factor X to activate prothrombin to thrombin. Defects in this gene result in either an autosomal recessive hemorrhagic diathesis or an autosomal dominant form of thrombophilia, which is known as activated protein C resistance. [provided by RefSeq, Oct 2008] (NCBI Entrez Gene Database, 2153)
Link: https://ncbi.nlm.nih.gov/gene/2153
Set type: gene perturbation
Association: gene-gene associations by differential expression of gene A following perturbation of gene B
Measurement: gene expression by L1000 assay

Increased expression (250):
HSPB1 MAP7 RNF167 KLK10 MYO6 PDZK1IP1 RHOB RELB RNPS1 LTF ALDH1A1 XIC SPRR2B HSPB8 CRCT1 HMOX1 MTUS1 PACSIN2 SERPINB6 IL32 P3H2 RBPMS FGFBP1 SCEL AGR2
BMP4 CXCL2 CSRP2 ABLIM1 KANK1 CASP10 HSPA4L TGM1 TRIM16 MTCL1 CXCL5 CAV1 EFNA1 CRYAB FSTL3 HMGCS1 MVP KLK11 LCN2 ANXA3 PRUNE2 TUBB2A CCNA2 GSTP1 PSMB8
SLC12A2 IL36G BIN1 RRBP1 DNAJB2 BMP2 PLS3 SPRR1B HLA-F CD34 JUNB FBN2 AKR1B10 TNFSF10 ACADVL CDA WDR1 IFITM2 DST STK10 SLC2A5 CARMIL1 CITED2 TRAF1 MET
SLC7A5 SAMD4A PARP12 PLA2G2A PGGHG MACF1 PYCARD SERPINB2 ACTN4 PIEZO1 SULT2B1 FIS1 USP18 VCL RETREG1 PILRB CDC34 HSPA1A ALDH8A1 H2BC5 KRT14 SOCS1 JMJD6 IER2 CXCL1
PI3 TNIP1 SNRNP70 CHAC1 COL4A2 AOPEP PSMB9 RND3 S100A7 SLPI SULT1C2 IVL JUP IFITM3 VEGFA CLDN1 TXNIP ADGRG6 UCKL1 NKG7 HLA-B TKTL1 CAV2 NSUN5 LRP4
GPRC5A COL9A2 EFNB2 MICAL3 SLC39A14 IRF1 BIRC3 TMED9 SNHG14 UBR4 TNFRSF10B RABAC1 ZIC1 AKAP8L TRIP6 GBP1 ATP11B IL18 TPD52L1 ADM NXN ATF3 SPRR1A INPP4B IFI27
CAPN3 DMPK DEFB4A HLA-E PCBP4 DENND2B ARHGEF12 BAZ2B WARS1 CXCL11 HPGD NDRG1 HCP5 JPT2 HSPG2 MSRA UPP1 TNFRSF12A GRWD1 TMPRSS11E NEAT1 FUS CKM CMTR1 ARHGEF10
PRF1 MYH9 AMOTL2 LIMA1 NR4A1 IFRD1 CAVIN2 TUG1 RBM5 CLPTM1 POLDIP2 SRRM2 MALL GATA6 CALML5 YTHDC1 VPS37B SPSB3 ANGPTL4 DUSP5 TBL2 PIN1 NUCB1 MICAL1 MICALL1
PRMT1 NIBAN1 TTN H2BC12 ARG1 CORO1A ARID4B PSMD3 SEMA4D HLA-C OAS3 IL1A MYO1E IFIH1 BHLHE40 SPATA20 HOMER3 KLK12 PLOD3 TNNC1 CLCA2 SYNE1 CDC37 P4HA2 CXCL10
BSG TARP KLF7 MAPKAPK2 CST7 KLK13 ATP6V1D CLIP2 REEP1 RHOD ECM1 RUSF1 IFI35 LGALS3BP SFTPB MX1 RND1 TCTA FLNB CUX1 CALCOCO2 TRIB3 LOC730101 GATM ENPP2

Decreased expression (250):
SSBP2 KRT19 CYP1B1 RPS4Y1 ADIRF LSM5 PID1 SCGB2A1 ID1 CYP4B1 MUC16 ADO HNMT ANPEP CHI3L1 EIF1AY SCGB1D2 CDKN2C CFD KDM5D CD36 ALOX5 UBE2E3 SERPINA1 SLC5A6
PRKAR2B BEX1 PDGFRA SERINC5 SDC2 DPYD CLC RGS4 NDN LXN TMT1A ZNF652 FKBP1B GREM1 AZIN1 LYZ HLA-DQA1 HCRT ARID4A CXCL12 JCHAIN DDX3Y FTH1 POLE2 GABRP
ANXA5 C14orf132 VCAN ANXA1 NME5 HOXB2 EPCAM SELENOP IRAK3 VTCN1 RARRES1 PKIA SRGN PNMA1 TBL1XR1 SPON1 EGR2 KRT7 LINC00623 DPYSL3 SLC24A3 TOB1 CD40 NRGN SNAI2
WDR7 HAT1 ASRGL1 COL3A1 COL6A3 HS2ST1 CXADR NPY1R FABP5 LY75 DOK5 DCN PER2 NR2F1 YWHAB F3 SLC30A1 DSCC1 PAPSS1 IL17RB LDB2 PPP1R16B SUCLG2 CCNB1 MAD2L1
SEPHS1 LEPR APOH ZNF423 PPP3CA MCUB SH3YL1 PSCA RAB25 SAP30 PFDN4 PTP4A2 LY96 ISYNA1 MAOA TFPI SUMO3 SPINK1 GGH MARCKSL1 GNAS RTN1 APOB POSTN RAI2
HSPA4 IGFBP5 ALB AHCY GAS1 CSTA COL10A1 DNALI1 MBOAT7 MT1M NTRK2 FRZB PCLO BHLHE41 SGCG EFHC2 DAXX SYBU FDX1 MSMB TFRC RPA3 TFDP1 EVI2A CRIP2
NAP1L3 PLEKHF2 MEX3C SOCS5 HSD17B2 KRT15 DEFB1 CLEC7A WT1 KRT23 DPYSL2 PRKCB NUDT11 ITGAE HELLS LY6E ACTA2 STAU2 MME CSGALNACT2 NPTX2 OLFML3 MMP1 SSPN SH3BGRL
MORF4L1 TLR4 RTN3 MPZL2 APLP2 GCA SCGB2A2 KCTD12 PDE10A EYA2 PHF20 ZC2HC1A RAD54B ZBTB16 LSM6 ADH1B AKR7A2 CRABP1 SUSD4 THY1 DCK SEC23A LEFTY1 OLFM4 NME7
FAIM RAB21 CD52 TNNT1 HMGA1 MT1X RNF138 MSLN CPA3 C7 CLIC5 BTG3 FOXJ1 TMEM231 GNAI1 THBS2 OSBPL8 MAP2K6 HIC2 ACVR2A SERPINF1 STEAP3 DIMT1 FABP4 AHR
ANKRD46 SAXO6 ARL3 MRPL13 CETN2 GMFG HOMER1 MLF1 NEK2 ABCD3 G0S2 LMO2 SIKE1 NLGN4X MT1F PLAT NPM3 SPA17 GMPS PHTF2 ZNF415 PRKACB SPARC ST14 ALPL
